Set: Rna Sequencing Mammary Epithelial GSE120174 1
Species: Homo sapiens
Database: Enrichr library RNAseq Automatic GEO Signatures Human
Study: GSE120174
Set type: genes differentially expressed between conditions of a GEO RNA-seq study

Up-regulated or higher (250):
ANKRD65, MAN1A1, IGFBP7, EPB41L2, ZBED2, TINF2, OASL, JOSD1, FMNL2, TAP1, SC5D, TMEM44, SOCS2, ADAM8, PLIN3, SYT14, ARID5A, PANX2, SRGAP2B, PALLD, NET1, COL8A1, ALDH1A3, PAPSS2, GNA15,
HSPA5, UEVLD, JUN, MREG, GNB5, PTGS2, FOXN2, RELB, PLAT, HSP90B1, MSMO1, TMCC3, LCP1, TYMP, KLF7, STARD10, NT5E, TAB3, DNAJB9, SLC2A6, BPGM, MRPL14, CCDC80, REL, WDR91,
C10orf55, PLEKHA1, PGM3, TBC1D2, JARID2, INSIG1, SERPINB8, CDH4, NDEL1, NFKBIE, SLC31A2, PLAUR, NUMB, PELI1, ELOVL7, G0S2, RGS17, CDCP1, TVP23C, USP53, ACVR1C, IL22RA1, NFYA, STK10, AGO4,
CACNB3, GABBR1, MSANTD3, TRAF3IP3, SELENOK, FICD, LRRC8A, PINK1, PANX1, A1BG, ITGA2, CSF3, ZNF439, IRF9, NTAN1, OCIAD2, DEGS1, WNK4, ZNF697, PICALM, GSTO1, TNFAIP1, DMTN, DNAJB6, DGUOK,
ZNF836, PLAU, LHX1, GBP3, ETS1, KLF6, NUCB2, APC, DHRS7, BTRC, TDRKH, IL4R, PDGFA, IFNLR1, GNAI3, KIAA1191, FHDC1, LMAN1, NFKB2, TNIP1, COX6B2, NRIP1, MT1L, MAPK8IP1, SEMA4B,
MT1E, SHISA5, FBLIM1, ROBO4, ZBTB4, CCDC88B, SUSD6, ARK2C, FADS1, ABR, LARP6, BTN2A2, PELO, PDCL, RAI14, OPTN, IGF2, UGDH, STX1A, IFI44, F2RL1, IL1A, KRT81, SH3RF2, POPDC1,
PDGFB, CARHSP1, PALM2AKAP2, FLNC, MYL12A, FAM131A, DEPP1, ATP8B2, BMAL2, RAB43, PHLDA1, C12orf75, GOLGA7B, TDRD7, DDAH2, TMEM39A, VEGFA, IRF6, BDKRB1, BNC1, YIPF5, MTMR11, CKAP4, FCRLA, UBALD2,
SEM1, TNFAIP8, TRIM47, OSTC, EPOR, GJB2, THSD1, RRAGC, JUNB, MPZL3, COMMD7, PCSK9, CADPS2, LRRC37BP1, SOWAHC, MT2A, ID1, ATP2B4, HMOX1, CD63, AGFG1, INO80C, IER3, KIF3C, NFKB1,
FGF5, ANG, GJB3, HSH2D, ANO6, ACOT11, RNF152, THSD4, TAPBP, LIMA1, SQLE, TMEM50A, PTAFR, IL1B, IL32, FOLR3, NECAP2, EIF2AK3, ZBTB39, FBXO16, CASP7, ASRGL1, SIRPA, GABRP, ISG15,
PJA2, ARMCX3, TP53BP2, AC013461.1, CAMK2A, HMGCS1, NME7, STEAP1, ZFP57, BLVRA, KLHL5, PCGF3, DDX60, SPSB1, HIVEP2, B3GNT9, SEL1L3, MED21, TMC6, C1orf74, TCEAL8, TIPARP, ABCG1, BMP2, SH2B3

Down-regulated or lower (250):
INKA2, UQCRC1, LRAT, EEF2KMT, ADI1, NOTCH3, RFNG, ACAD9, GCAT, PPIP5K1, PTDSS1, ATP5PB, IFT88, C1orf116, DYNC2H1, ZNF540, ZNF524, TNIK, IVD, DPCD, UNC5B, ADAMTSL4, UBXN8, TEF, MRPL24,
SLC25A10, PDSS1, ADGRG2, BCKDHB, BOP1, TSPAN10, SOX12, GCDH, ABCF2, PFAS, SESN1, SUCLG1, SPRYD4, TALDO1, TRMT2A, UBTF, AC138969.4, PC, AOC1, PYGB, PTCD2, FAM86HP, BDH1, JAG2, JRK,
HOPX, WARS2, GAPDHS, ALDH3B1, NUDT16, BCL2L11, BAIAP2, CCDC51, GRHL3, AARSD1, ARHGEF37, PIM3, CTSD, PITHD1, MYZAP, RAB7B, RUVBL2, METTL16, NPDC1, SPTLC3, SLC25A15, AC009237.8, EPS8L2, ERV3-1, LMLN,
ADSS2, DNAJA3, TMEM177, PCSK1, DNAJB12, NFIC, DDX56, SCNN1B, MRPL12, UNC93B1, IPO4, MAP3K14, NFIB, NDUFB10, OSGEP, TIGD2, NADSYN1, TOB1, KCNIP3, MTHFD1, PPA2, VGF, PCCB, FDXR, CYP4B1,
ANXA11, EEF1A2, GSTK1, MUC21, NDUFV1, APRT, IL20RA, HOMER1, KLK6, BARX2, CH507-9B2.3, TCN1, TPPP, RALGDS, PPARGC1A, CSE1L, SBSN, MYBBP1A, MRPL4, PIGW, PTGES2, CNR1, ENOSF1, FKBP5, BORCS7,
PRR5-ARHGAP8, YBX3, PRAG1, FIS1, SNX8, LY6D, DCXR, SYT8, GLI3, JDP2, TTLL12, TRMT61A, ESPN, GAS1, IARS1, PRMT5, SLC16A14, COQ2, COASY, DDX41, SSBP2, IRX3, MLST8, MRPL38, SAMM50,
CBX8, GFUS, MIPEP, CBX4, BLNK, TXN2, ZNF333, LONP1, SIAE, SLITRK5, MRPL37, CCN5, DUS1L, DDX49, MTSS2, MUC16, PADI1, PPP1R3G, PRICKLE1, PSCA, ALDH6A1, ABHD14A-ACY1, TELO2, MYO18A, HSDL2,
TLE4, PLK2, TRIM24, SIK3, TTYH2, ATAD3A, ATP6V1B1, MSLN, ATP10B, LYRM7, CTDSP1, THADA, TMEM129, STX18, MRPS30, METRN, EIF3C, POLD2, EIF2B1, POU2AF3, SLC16A7, LRRC37A4P, ACADSB, MPP3, RHPN1,
ATP5MF-PTCD1, RARG, MRPS17P1, PPP1R3C, CHP1, NAT10, EFNA5, CSNK2B, TRMT1, PROM2, PCNA, GRHL2, MCAT, ACADM, SDHA, DSEL, GSE1, ATIC, LYNX1, STC2, ROR1, KRT16, IFITM10, SRSF6, NCDN,
MOCOS, TP53, KLK5, BAG1, GPM6B, AMOTL2, PRSS3, ESYT2, GDPD3, EPS8, RAB27B, GATB, KRT13, CES2, FRMPD2, PDF, TBX2, TFCP2L1, PTER, PUS1, TCF25, NSMCE1, KLHDC7A, CAD, NEBL
